LJP005 SKBR3 24H-TWS-119-3.33
Homo sapiens, Enrichr library LINCS L1000 Chem Pert

Set type: genes differentially expressed after treatment with a drug or compound
Resource: https://clue.io/

Up-regulated or higher (53):
ABL1, APOD, ARMCX6, BCHE, C1orf115, C1R, C1S, CA1, CELF2, CXCL13, DAB2, DNAJA3, DST, GSDME, HNMT, IGFBP2, IGFBP6, JCHAIN, KCNJ2, KCTD5, KIAA0485, LAMP3, LPAR1, LUM, MBP,
MID1, MKNK1, MTSS1, NCAM1, NT5DC2, NUCB2, PCNA, PDE4B, PIK3R1, PLCB4, PLPP3, PMP22, PRUNE2, PTGDS, PTN, REEP1, RGS1, RTN1, SELENOP, SLC11A2, SLC4A4, SOX11, TNFSF10, TPD52L1, TSPAN13,
TWF1, VAV3, VSNL1

Down-regulated or lower (40):
ADD3, FILIP1L, AEBP1, INHBA, SMAD3, MAFB, COL1A1, FAS, KYNU, THBS2, HOOK2, SPP1, XIST, SYNGR3, IVNS1ABP, SERPINE1, ENOPH1, CCL2, CDKN1A, MYH10, PHLDA1, G0S2, RAB11FIP1, COMP, CEACAM5,
COL11A1, COL10A1, THBS1, STC1, CXCL8, SLC6A14, DACT1, IER3, VCAN, NNMT, TNIP1, ITGBL1, CEACAM6, GPX3, LCN2
